Gene set: BRD-K92731339_-666_MCF7_6.0_h_10.0_um
Species: Homo sapiens
Database: Harmonizome dataset LINCS L1000 CMAP Signatures of Differentially Expressed Genes for Small Molecules
Set type: small molecule perturbation
Association: gene-small molecule associations by differential expression of gene following small molecule perturbation
Measurement: gene expression by L1000 assay

Increased expression (13):
1060P11.3, BASP1, CCR1, CYBB, EGR3, FBN2, GJA1, IGHM, IGKV4-1, NARS1, SPON1, STAB1, THBS1

Decreased expression (20):
- AKR1C2 (aldo-keto reductase family 1 member C2)
- AKR1C3 (aldo-keto reductase family 1 member C3)
- APOD (apolipoprotein D)
- CDKN2A (cyclin dependent kinase inhibitor 2A)
- CNPY3 (canopy FGF signaling regulator 3)
- COG7 (component of oligomeric golgi complex 7)
- CSRP2 (cysteine and glycine rich protein 2)
- DLC1 (DLC1 Rho GTPase activating protein)
- DPYSL2 (dihydropyrimidinase like 2)
- FGG (fibrinogen gamma chain)
- KCNJ16 (potassium inwardly rectifying channel subfamily J member 16)
- KYNU (kynureninase)
- LMO3 (LIM domain only 3)
- LYZ (lysozyme)
- MGP (matrix Gla protein)
- NQO1 (NAD(P)H quinone dehydrogenase 1)
- ORM1 (orosomucoid 1)
- SDC2 (syndecan 2)
- SERPINA3 (serpin family A member 3)
- SERPINF1 (serpin family F member 1)
